LJP006 SKBR3 24H-BI-2536-1.11
Homo sapiens, Enrichr library LINCS L1000 Chem Pert

Set type: genes differentially expressed after treatment with a drug or compound
Resource: https://clue.io/

Up-regulated or higher (110):
H2AC6, AMDHD2, MGST3, THBS1, DSC2, GPRC5A, TRIM36, LMO3, KLHDC2, MEF2C, MPHOSPH8, TUFT1, H2BC12, CPA3, PCDH9, HACD1, SFTPD, DMBT1, COL11A1, LAMP3, TUBB3, MAP1LC3B, CTSV, GJA1, FADS1,
STAT1, DPYSL2, CEMIP2, CD36, ABCA5, TPD52, RAB11FIP1, BEX1, CADM1, WSB1, RCBTB2, CALM1, NRIP1, NCAM1, HEBP1, TDRD7, MAB21L2, SPINK2, H2BC12L, PRKAR2B, FAR2, CDC25B, TM7SF2, GSTA4, CSNK2A2,
VPS4B, MDFIC, SSR3, CIRBP, PSPH, NRG1, PRSS3, CDH1, PTGER4, ME2, CITED2, PIR, IFI6, KLF4, ADM, UCHL1, EEF1A2, H2BC9, H2BC5, SRGN, MYO5A, ACAA2, TIPARP, FABP5, H2BC6,
TNNT1, H2BC7, IER5, DAPK1, DMTF1, UGT2B17, TUBB2A, STXBP1, LAMP1, ALDOC, SNX11, TAX1BP3, HEPH, REG3A, SRPK2, ITGA4, SFTPC, UBE2S, H2AX, H3C10, CDC20, ME1, PF4, H1-2, CDKN1A,
HOOK2, DMXL2, ELOVL4, CFD, PLS1, CORO1A, DST, GM2A, LGALS4, CLCA1

Down-regulated or lower (142):
MGP, APOL3, MEIS2, ACSL5, AKR1C2, FBLN1, IKBKE, FASN, NKX3-1, CRISP3, GNG11, BHLHE41, CDA, CDC42EP3, CAVIN1, IGF1, CFB, JMJD6, FAP, VTCN1, ZBTB18, COL5A1, TMEM97, ADH5, IGFBP7,
GBP2, TGFB3, SNAP25, COMT, GUCY1A1, ICAM3, CPE, CALR, FBLN5, APOL1, FIS1, DCN, FSTL1, PLAC8, SERPINA1, IFRD2, KRT13, TCIM, IFI44, TNFRSF11B, PSMB9, COL18A1, SCYL3, F5, PCOLCE,
TNFAIP6, ADAM12, PSMB8, GNE, SPON2, PERP, MGLL, SFN, SPRY1, ALDH5A1, CFI, SORBS2, RAP1GAP, XBP1, GALNT7, EML3, MXRA5, TMEM123, TNS1, PLPP1, DPH2, PTPRM, PIP, PLAAT4, TRIB3,
WFDC2, IFITM2, C3, MECOM, ERG, SPATS2L, IFITM1, PON2, RGS5, SORD, TM4SF1, LY75, CA12, DHRS3, AKR1C3, KRT18, CCL2, CAMK2N1, CDKN2C, COL15A1, KRT17, FLOT1, PTN, MMP7, COL4A2,
SPDEF, APP, RBP4, ADIRF, AQP3, PYCR1, DCK, SORL1, COL1A2, NIBAN1, ZEB1, STRA13, RCN1, COBLL1, NNMT, TAPBP, IFITM3, PRKCH, LRIG1, ZBTB20, S100A2, TACSTD2, BGN, IL1R1, LGALS3BP,
B4GALT5, SLC1A3, BST2, LOX, PARP2, CILP, PAICS, SH3BP4, DENND2D, LRRC17, AZGP1, RBKS, G0S2, RGCC, PRODH, RASGRP1, EGFR
